# CPC014 HA1E 6H-k784-3188-10.0

Organism: Homo sapiens
Source: Enrichr library LINCS L1000 Chem Pert
Set type: genes differentially expressed after treatment with a drug or compound
Resource: https://clue.io/

Up-regulated or higher (131):
AAMDC, AASS, ABCA4, ACTG1, ADH5, ADRA1A, ALG12, AMPD3, AMZ2, ANAPC13, AP2S1, APEH, ARHGEF3, ARL6IP1, ASRGL1, AURKA, BBX, BCL2L10, BSPRY, C5, CA14, CACNA1G, CALCRL, CASC3, CBLL1,
CCL25, CCND1, CCR9, CD93, CDKL3, CEACAM7, CEP76, CIZ1, CLDN7, CLTA, CNMD, COL1A1, COPZ1, COPZ2, CORO1A, CPD, CRTC1, CSF3R, CTF1, DCAF11, DDX28, DERA, DICER1, DYRK1B, E2F2,
ECD, EDA, EMC7, EPOR, EXT1, FBXL12, FBXO9, FLJ42627, FOXC2, GJB3, GNA15, GOLGB1, GPR107, GRN, GTF2H3, GTPBP1, HADH, HEMK1, HIGD1B, HLF, HNF4G, HOMER2, HSP90B1, HSPH1, IKZF1,
IL16, IL27RA, KIF2C, KRT12, LAMC3, LAP3, MELK, MLEC, MNAT1, MPIG6B, NPEPL1, NPTN, NPTX1, NR0B2, NR4A2, NREP, OR10H2, PARD3, PAX4, PDGFRA, PHGDH, PKLR, PLCE1, POU5F1P4, PPCDC,
PPM1G, PSMB5, PTK2B, PTMA, PTN, PTPRF, RAP2C, REEP4, REG1CP, RHOV, RPA1, SIRT3, SOX11, TAF4, TANK, TBKBP1, TCP11L1, TLCD3A, TMEM97, TRIM13, UBE2C, UBE3B, URI1, UTP14A, VWA7,
WASHC3, XK, ZNF10, ZNF586, ZNF821, ZNF83

Down-regulated or lower (76):
CALD1 SLC75A1 IMPDH1 H2BC8 ZSCAN12 NALF2 AFM LPGAT1 HROB MAPKAPK2 BCAR3 CEBPB RADX RTN2 BLMH TSKU CCL18 PIK3C2B EYA2 RMC1 CACNA1I B4GALT7 HLA-DQB1 ASS1 CACNB1
ARL1 EVA1B ETV5 C14orf93 FTSJ1 EGFR CMA1 AKAP1 USP6NL POP4 ENY2 CSPG4 COX7A2 DAAM2 KRT31 FRMD8 ELAVL4 DKK4 GAS1 OR10J1 CLEC7A PRLH ALPL CUL9 ABCE1
ELK1 GABRA4 ATP9A ACAT1 DCAF16 CAPNS1 CASKIN2 KRIT1 ABCG1 SIRAL2 CHD4 ARHGAP25 CALM1 ATP6V0E1 IPO13 JMJD6 AICDA GPR135 RALA CYP2A7 IL6ST CASQ2 DYNLL1 LYRM1 BID
KRT8P12
